# Hipk2 (DataSet_11_238)

Organism: Mus musculus
Source: KnockTF
Method: differential expression after knockdown or knockout of a transcription factor or cofactor; direction is not given

Most changed genes, in the source's order (500):
Mybphl, Myl7, Sln, Cfd, 4933409K07Rik, Gprin1, Clec4d, Ffar1, Slc5a1, Eppk1, Retnlg, BC039966, Kcnj13, Fam47c, Aldh8a1, Slc6a12, Fabp6, Adamts4, Gsdma, 4930546C10Rik, Gm17455, Gm3893, Kcng3, Gm3500, Ephx4,
Etd, Cyp2b9, Ccl7, 4931419H13Rik, 1600019K03Rik, Grifin, Has2, Gm19277, Ccl2, Vmn2r118, Cidec, Hp, Ppp1r3g, Gm9767, Gm1993, Egr2, 1700021N21Rik, Crlf1, 4930548K13Rik, Spam1, Ptgs2, Eme1, Ccdc39, Gdf6, Actl7a,
Hmox1, AA545190, Pvalb, Or52n2, Msr1, Rpl39l, Ifitm5, Vmn1r185, Spon2, Gnat2, Fank1, Tlr1, Areg, Pira11, Syt12, Timp1, Sgms2, 1700061I17Rik, Coxfa4l3, Wnt8a, Bmal1, Greb1l, Lgi1, Dmkn, Krt6a,
Bst1, Tmem145, Mat1a, Or13a22, Thbs1, 4833412C05Rik, Ripk2, Spp1, Adipoq, Pglyrp3, Or4k15b, Inmt, Hmgb4, 1700025M24Rik, Met, Atp6v0a4, Defb38, Ear12, 2210414B05Rik, Pnpla6, Ddit4, Tnfrsf12a, Onecut3, Lrrc66, Cxcl5,
Klhl32, B230206H07Rik, Bmpr1b, Ankrd2, 4930578E11Rik, Or52z14, Fabp1, Nxpe5, Gpnmb, Ptx3, Vmn1r75, Ccr3, Shisa3, F10, Cpa3, Sprr2a1, Gm20752, Or52z12, Pou2af2, Cers3, Cypt3, Myl4, Fam50b, Il6, Hyal3,
Prl8a6, Ucn, Cyp3a57, Socs3, Zg16, Prr19, Csf2rb2, Fbn1, Gm3002, Gm12505, Enkur, Lce3c, Tspan10, Sbpl, Gm13483, 5430427M07Rik, Or10ad1b, Tmprss11c, Or8s8, Palm3, Actl6b, Krt25, Cib4, Or13n4, Il17ra,
Kcna4, Gm15133, Mill2, Cyp2b10, Syt16, 5830418P13Rik, 1700012I11Rik, Defb19, Nanos2, Gm4956, Tnfaip6, Defb7, Ms4a6d, 5031425E22Rik, Zfp747l1, Gpr68, Rab11fip1, Cd209f, Cxcl13, Egr1, Or51a43, 9530051G07Rik, Dusp5, Zfp12, Or10ac1,
Serpina3n, Or12e13, Mmp9, Cacng3, Defb33, Ccdc170, Ccr1, Mageb3, Mc3r, Fpr1, Rgs16, Klk14, 1700020N01Rik, Tex26, Or1e26, C430002N11Rik, Adcy1, Tmprss13, 4930554C24Rik, Nr5a2, Ca3, A330049N07Rik, Sim1, Ifitm6, Mettl21c,
Or5ac17, Pcdhb9, Ccl6, Naip6, Mycn, Gm2518, Vmn2r55, Pilrb2, Hoxa5, Ccl9, Ccr5, Zfp109, Krt86, Hsd17b3, Cd207, Col27a1, Gzmf, Saa3, Ptx4, Pramel52-ps, Pirt, Tmem45b, Prdm1, Brip1, Duox1,
Grb7, Arrdc2, Trim30b, Or7e174, 4933402C06Rik, Tnfsf14, 2310005A03Rik, A330032B11Rik, Gm16523, Unc5cl, Gbp11, Hamp, Psg28, Vmn1r84, 5430402E10Rik, Ttc21a, Psg22, Ptpn22, Prdm13, Ctsr, Gm6760, 5730403I07Rik, H2-T5, Vmn2r67, Gm4890,
Vcan, Gm5547, Gimap3, C330022C24Rik, Serpina3i, Tfrc, Angpt1, Htr1f, Sapcd2, Nfe2, Tmem207, Crym, Mrgpra4, Brs3, Smco2, Speer3, 4930429B21Rik, Zdhhc25, Krt82, Or8g27, Or11g7, Mup1, Ttc39d, Defa-ps12, Or9g19,
Pcdhb22, Calm5, Pfkfb1, Nnat, Gc, Gjb5, Ntn5, 8430431K14Rik, Gm4961, Gm13275, Ctxn3, Ch25h, Arsj, Speer4a2, Or2aj5, Ren1, Zfp324, Cldn23, Gm5087, Or4k77, Or6d12, 1700069P05Rik, 2700089I24Rik, Or8s5, Syt9,
Spink6, Ifi27l2b, Cilp, Bpifb9a, Has1, Ntn4, Msln, Epha8, Cdsn, Cyct, Gpr183, Mlana, Gm19276, 1700049L16Rik, Grik4, Or10v1, Shisa7, Tmco5a, 2300002M23Rik, Crisp4, Gm12409, Or2t26, Wfdc13, Gabra6, 1700025B11Rik,
Cyp4f15, Vmn1r195, Cacna2d3, Meox1, Chrnb4, Cd177, Hs3st4, Cck, Fgf21, Or4c11, Tekt2, Vmn1r168, 4930544M13Rik, Spmap2, Wdr17, Gm5122, Or8b51, Il20ra, Mroh2a, D630010B17Rik, Scin, Nrip3, Or4e2, Slc27a6, Or4k51,
Plaur, Alox8, Lox, Gm4736, 2310001H17Rik, Ankrd33, Oxct2b, Pik3ap1, Adam21, Gal3st4, Il13, Tas2r113, Gdf15, Treml6, Phex, Ttc22, Snhg4, Slc41a3, Gm10421, Gm11944, Gm1968, Stac2, Asns, Grhl3, C030016D13Rik,
Sox2, Uck2, Bcl2a1d, Cyp2c38, Cd70, F13a1, Clec4e, Sertad3, Nags, Mfap5, Rhcg, Bcl3, Fam167b, Ngef, Serpine2, Adamdec1, Or8g55, Vmn2r12, Cxcl17, Tmem278, Vmn1r72, BC064078, S1pr4, Vmn2r106, Dbn1,
Or4d2, Sult2a5, Phactr3, Ccl3, Or5b118, Cd163, Sohlh1, Pmaip1, Arsi, Bdh1, Sp140l1, 1700009N14Rik, Or5p69, Cyp4a12b, Inhba, Slc22a8, E230029C05Rik, Or4a69, Mrgprb1, Akap14, 4930440C22Rik, Foxr1, Or2b11, Nacad, Hrg,
Gm16062, Pcdhb16, 6430562O15Rik, Muc1, Gjb4, Klhl34, 4930519H02Rik, Spaca7b, Pggt1b, C9, C2cd4a, 1600014C23Rik, Or4c58, Ptgfr, Or12e8, Cldn17, Gm10406, Cyp26b1, Elovl7, Tff3, Smad9, Ptchd3, Tex10, Cyp2d34, Or1e34,
Serpine3, Hoxc4, Hoxb8, Cel, Anxa8, Gm5134, Tmem163, Vmn1r12, 2900092D14Rik, Tex56, Cdhr5, Vmn1r38, Or5p4, Col3a1, Fcgr1, Rd3, Ccl19, Cx3cr1, Lilra6, Chst4, Slfn3, Mamld1, Tinagl1, Cldn13, Cyp2c37,
Wfdc12, Rhox5, Apoa1, 4930556M19Rik, Entpd3, Gm10791, 7420700N18Rik, Mybph, Hck, Ndc80, Vmn1r80, Pnpla5, Clec12b, Or4n4, Slc47a2, 3110082J24Rik, Or1j12, Or5b95, Iqcg, F2rl3, Clic1, Slc51a, Lrfn2, 1700039E22Rik, Gm815
